Ropivacaine (hydrochloride monohydrate)_CFPAC-1
Homo sapiens, Harmonizome dataset Tahoe Therapeutics Tahoe 100M Perturbation Atlas

Ropivacaine (hydrochloride monohydrate) perturbation in CFPAC-1 cell line (Tahoe Therapeutics)

Set type: drug perturbation
Association: gene-drug perturbation associations by differential expression of gene following drug perturbation
Measurement: gene expression by RNA-seq

Increased expression (100):
UBC, ASPH, HSP90B1, RPS27A, LAMB3, ENO1, JUN, AHNAK, APLP2, PDIA4, ATP1B1, HSP90AB1, HSPA5, KRT19, LAMA4, LAMC2, P4HB, APP, SGMS2, MYO1E, FNDC3B, NAMPT, SAMD4A, EMP1, ARHGAP26,
CD55, CALR, MCL1, KLF6, LOC112694756, TMSB10, SMAD3, P4HA1, CALU, MACC1, KANSL1, CANX, ESYT2, LCN2, SPTBN1, LDHA, SEMA3A, BACE2, LOC102724023, EZR, MEF2A, PPP1R15A, BIRC3, CTNND1, PDIA6,
DOCK5, GRB10, ZFP36L1, LMO7, FOS, FAM107B, FAM13A, MAP4K4, ITPKC, TPM4, NPM1, DCBLD2, LRBA, FLNB, TPM3, SFPQ, G0S2, PFKFB3, ARHGAP5, PDZD8, ITGB1, TMEM87A, GBE1, BCAT1, RNF10,
ERO1A, DNAJC5, EHF, SEL1L, HIVEP3, INPP4B, IFI6, RNASET2, SEC31A, ACBD3, PDIA3, VMP1, KLF5, FAM3C, PER2, HIVEP2, CXCL8, TNFAIP3, CEMIP, SPATS2L, MAP2K1, ITGA2, AHR, LIMCH1, ABL2

Decreased expression (100):
MT2A, PTMA, RPL35A, GAPDH, MT1X, FTL, CP, RPLP1, EIF1, RPS6, RPL19, RPL34, IGFBP3, HLA-B, TPT1, ANXA2, STRN3, FTH1, RPS23, GNAS, SCD, RPL11, NT5C2, RPS19, DST,
GNB1, MT1E, HSP90AA1, RPS29, RPS25, TSC22D2, ALCAM, SYNE2, COXFA4L3, ACTG1, ISG15, S100A10, RPS21, RPL23, NABP1, KRT17, ZC3HAV1, PLEC, SEMA4B, MKI67, KPNB1, CIB1, MCU, RPS8, TPM1,
SP100, IFITM3, RPL31, FBXO11, RPS16, PDLIM5, CALM2, HLA-C, PCNX4, ANKRD1, RBPJ, S100P, RPLP0, LASP1, FAM162A, RPS14, RPL26, PCDH7, MAP1LC3B, TRIO, PARD3, RTN3, RPLP2, RAB7A, KHDRBS1,
BRIP1, RPS27, P4HA2, HNRNPH1, GATAD2B, EEF1D, RPS2, MGLL, RPS5, TMSB4X, RPS10, UBE2H, DEK, RPL27, BCL2L1, HSPB1, RPL9, PHACTR4, LARP4B, SLMAP, PTTG1IP, IFI27, FDPS, TIMP2, TAOK3
